Gene list: GSE202434,GSE202438 8 V 5 TALAZOPARIB HUMAN (part 1 of 2)
Species: Homo sapiens
Database: Enrichr library RummaGEO DrugPerturbations 2025
Study: GSE202434, GSE202438
Set type: genes differentially expressed after treatment with a drug or compound
Resource: https://rummageo.com/

Up-regulated or higher (1572):
YWHAG, PHAF1, ZNF239, RNF168, BNIP3, SLC16A6, RTN4, CRKL, PFAS, MTHFD1L, CFI, PRMT1, SIX2, CREBBP, ZNF714, GPHN, DMTN, SMIM44, PIAS3, SPART, NDUFAF7, RAP1GAP2, TATDN2, ZDHHC1, GTF2A1,
CHI3L1, TCF12, FAHD2B, HYOU1, AXIN1, MID1IP1, P4HA2, RERG, GALNT2, DIRAS3, CRISP2, PCED1B, ABCA3, TMEM131, XAB2, SPANXA2, IRX5, SPAG5, DNMT1, SEC23IP, BRD3, ALDOC, ATP1A4, RGS5, UNC119B,
RMND5A, ABHD14A, LMTK2, LGALS3, GAR1, PAWR, GNL2, PTPRK, MAN2A2, LSP1, KANSL1, ZNF609, ABI2, FAM117B, POSTN, EVC, CLASP2, SLC39A10, APPL1, PUM2, SFSWAP, ZNF574, LARP4B, GRPEL1, TMEM185B,
DHCR7, SLC7A2, PMPCA, IGF2BP2, RRP9, RPRD2, PNPLA6, OBSCN, SOS1, MANEAL, LOC102724023, CSNK2A2, RRBP1, ZNF852, ERCC2, TGFBR2, GFOD1, ZNF865, NES, MAGEF1, ATP6V1E2, HOMER2, SPOCK1, MYPOP, SKAP2,
CDON, ALDH1B1, PPRC1, TBC1D16, RASSF2, SLC20A1, BHLHA15, SLX4IP, PIK3R2, LYPD6, CDCA7L, FYCO1, TAMM41, CCNG1, INSR, CIPC, SSRP1, MCCC2, KIAA1549, ZCCHC4, BRD1, EGR3, PCOLCE2, NUMBL, RASGRF2,
ARHGEF25, KBTBD11, KAT7, UBAP2L, CARM1, XPO6, AGAP1, PLA2G4A, SALL2, SGPL1, BHLHE41, HS2ST1, SRF, GEMIN2, FMN1, RIPOR1, RHOBTB3, COL3A1, MIOS, RBM6, XYLT2, UNC13D, MTARC1, LRRC3, ACIN1,
WDR3, CELF1, SRGN, GARRE1, AFMID, XRCC1, CACNG6, THRA, MEX3A, WWC1, PRRC2B, TAF4, WWOX, CPE, FAM161A, MAPK13, TFR2, RTL6, LPIN1, SAFB2, AFG3L2, SLC16A1, CD74, TTYH2, ATRN,
ELMOD1, LARP1, TTL, CPSF2, ASXL2, RRAGD, METAP1, ZNF697, LRIG1, TUBGCP2, MCM7, PAPOLA, TARS3, PLCB4, EIF3B, AARS1, NFE2L3, CCDC134, RUMY1, ZEB2, AKT2, HNRNPM, GATA4, ZNF343, GASK1B,
AKAP1, DCAF1, LMNB2, ECSIT, RBMXL1, ARHGDIA, KRT7, MYBBP1A, TUBGCP5, ATG2B, CFAP73, ELL2, PACS2, SPTBN1, HOXA3, MSL1, SETD6, SEL1L3, SLC16A3, TMED8, ANKRD44, PLOD2, GNPDA1, EPHA7, VPS26C,
PARD3, SCCPDH, SLIT2, SYTL2, PTCH1, LONP1, ATXN7L3B, INSIG1, PPP3R1, LOC102724428, GSTT1, DIXDC1, FANCG, JADE2, VARS1, UGT1A6, DROSHA, QSOX2, GOLM1, SPTBN2, PCDH7, ZNF584, CCDC6, SLC18B1, ARID2,
CLPTM1, HOXB6, RASD2, PPM1A, PUS7, NACC1, FRMD4A, SNRNP70, DNAJC5, PKP4, EIF4G1, POGZ, FZD9, GTF2I, CASK, DIS3L, HPS3, MBOAT7, ARLN, LAIR2, ALDH5A1, AHCTF1, RARA, CACNA2D4, RPAP1,
EEF1A2, VWDE, STK35, CLDN2, WSCD1, SLC49A4, APPL2, LRATD2, MKRN2, F2RL1, SFXN1, RNMT, RAB27A, SMARCC1, RRP12, POM121, GCFC2, BCCIP, SMAP2, CLASP1, TCOF1, DAG1, FBXL13, DAZAP1, SCARB1,
NUP188, PABPC4, MSI2, ARHGDIG, ITPR1, PKN2, PHLPP1, KLHL18, ZNF853, PPP4R3A, ANKRD27, USP25, PRSS2, TCF7L1, GPD2, GPAM, EIF4B, INPP4A, GSE1, BATF, ICAM1, TRPA1, DIPK2A, BEX3, CXXC5,
ZNF639, PLA2G12A, EPDR1, RRP1B, AATF, KDM3A, RALGPS2, ADAM11, WDR48, PTEN, TOMM20, PLIN4, PAF1, POGK, TENT4B, ZNF507, FZD7, KDM2B, DNMBP, XPO5, KLHL12, HDAC4, TNN, ARRB2, AGPAT3,
LONRF3, CAMKK2, FBXL16, C4A, HNRNPD, TRAPPC6A, ZC3H4, TTC7B, UCHL1, BRD4, PTPRA, SRPK1, MOCOS, ZNF496, HIPK2, ZNRF3, ATN1, JCAD, ZNF740, DISP1, CDV3, F2R, INTS2, VIPR1, MAP3K4,
SCD, ZNF618, EPHB2, ZBTB44, RAVER2, UCK2, P3H2, GMDS, CADM4, PRRC2A, EDRF1, SPOCD1, COA5, SNX10, CRYBG2, HEATR1, SUPT5H, URI1, CCDC88C, CHPT1, SF1, CHRM3, DDX18, IQSEC1, LAPTM4B,
CPA1, RPS6KB1, SP2, RPGRIP1L, CCNJ, MTA1, DNAJC22, RAVER1, DDX10, RPL22L1, SMARCD2, CTBP2, GPR27, INCENP, TRIT1, MRPL3, BCKDHA, SMPD4, ZNF768, MRPS27, HLA-DRB1, NCS1, TFAM, COL13A1, CRACR2A,
DHODH, ATP13A3, SLC19A1, BRI3BP, FOXK1, POM121C, HNRNPU, DHX15, PPP1R9B, GIT1, MAPRE3, SPRY4, KAZN, PIM2, ERO1A, NPEPPS, LDB2, MSH6, ZNF587B, CHD4, OOEP, SYTL5, APP, HOMER1, LOX,
B4GALNT3, ADAMTS12, DVL3, EML4, CLUH, NUDT19, USB1, FAM168A, RAPGEFL1, HYDIN, ZNF229, CP, P2RX5, MTREX, GFOD2, SPCS3, PEX11A, HOOK2, GRK3, CABIN1, ST6GAL1, PNN, LAMB1, GFPT2, DNAAF2,
MYRF, C3orf80, PHF21B, AMER1, NEK6, SF3A1, KCNH2, PDIA6, ANP32A, USP13, SRSF1, MTUS1, LETM1, SPTLC2, ADAMTS15, PIK3R4, NOLC1, MGST1, NEK9, SEPSECS, RCOR1, R3HDM1, FOXL2, MEST, FMNL3,
BCAT2, ETV4, ERC1, SHISAL1, MLH3, EPB41, SERPINA6, ENAH, TSC1, NTS, SNX5, RTN4RL2, NRP1, SLC23A1, TTYH3, CNBP, ADNP2, POLR1B, ERRFI1, FBL, SS18L2, RERE, KCNQ4, MAML1, USP48,
METTL17, TANC1, PTPRG, PRMT5, NOP14, GNL3L, PAXIP1, RPTOR, SOX9, ZC3H18, INTS1, VWA5A, MEMO1, WDR82, SMAD3, GRAMD1A, CAMTA2, NOTCH2, SHQ1, DMBT1, DCAF7, PBX1, MAP3K21, ZNF550, EIF2B5,
ZNF329, TRIM24, AMHR2, PRSS21, EDIL3, UBQLN4, RCN1, TJP1, STRBP, ARID1A, CCDC33, SPATA16, HLCS, C14orf132, SORCS2, ANKRD13B, DCAF4, TBC1D14, TMEM131L, APOC1, GTPBP3, SLC12A8, KIRREL1, MEGF8, POFUT2,
FARP2, MED25, ARHGAP6, TAF1B, PEG10, STEAP3, CLPSL2, DCTN1, MYO1D, PER2, LIMCH1, SETD1A, PLAUR, DTD2, SNAP25, DYRK2, MAPK1IP1L, NRAS, AP2B1, CCT7, TOMM70, PCDHB16, MARVELD2, ANGEL1, SEC22C,
NEK4, MRPL10, SLC19A2, PCDHA4, UXT, GATAD2B, DDIT4, RASL10B, ZNF175, NFIX, QSER1, PDHX, NIPSNAP1, PTPN2, APEX1, POLR1E, HPCAL1, EPC2, DHDH, PELP1, FLNC, NFE2L1, IMPDH2, OLFML2A, COA7,
FLVCR1, SEC16A, HNRNPUL1, LIAS, DHX37, NUDT16, SLC39A9, TFAP4, MARCKSL1, EFNA5, LATS1, MAP2K7, MCM3AP, METTL16, LMNB1, CHML, PVR, ABLIM1, SLC6A8, GTF3C2, POLR2A, EIF4A3, PDE4D, FBXO21, CTCF,
ZNF551, SLC43A3, PDCD11, CIC, TEAD1, GGCT, ADAM22, OSBP, NOL4L, TOP1MT, MKRN3, PFKFB4, PET117, SLC35F2, NUBPL, CSGALNACT1, CDCP1, SLC6A9, NAV1, BLTP2, HNRNPA0, PRR3, PHLPP2, SUSD3, DOCK11,
OGN, DBN1, VPS35L, HIF1A, MCC, EPCAM, GART, BRSK2, TGFB2, MAVS, PHLDA1, PALD1, ARHGAP26, TSPYL1, MAPKAPK3, MRC2, NOP56, DIAPH2, HLTF, OSMR, TMC6, CYB561, CHN1, DENND4B, SKI,
ZNF592, PLAGL2, EXOSC2, DTX3, CC2D1A, FOCAD, TRAK1, ARHGAP35, PM20D1, ZNF711, CERS4, DHCR24, EEFSEC, SETD1B, TARS2, NUP210, PSPH, AVL9, RAI1, MRPS26, LYPD6B, SLC7A6, STXBP2, SMIM10, UST,
TCAF2, LRTM2, PHKA1, AP4S1, RESF1, COL6A3, CNKSR3, SLC35E1, SSTR1, USP36, TCF20, TUB, ILF3, THBS1, SEPTIN9, TDP1, PHF10, ALDH6A1, MLLT3, AKTIP, XYLB, CCT4, HEATR6, VCAM1, IGF1R,
FANCF, GTF2E1, NXN, CDH15, ELOVL6, SNRPA1, UBP1, PPP1R26, RBM14-RBM4, UNG, TAF4B, UXS1, FAM162A, CCDC102B, FBXO45, ARRB1, CIZ1, CNTFR, QRICH1, LARS2, RNF220, GMPS, THADA, SUPT16H, RBM19,
MMAB, MICU3, SLC25A21, ZDHHC9, RAD54L2, ATF7IP2, KLF9, ZMYM3, TELO2, MAML3, SMIM3, SPOPL, SHANK3, SERPINF1, SGK1, UNC13B, KHDRBS1, GLB1L2, GRSF1, TIAM1, CRIM1, IMP4, NOTCH3, RPIA, POLR1G,
TRMT11, ACOD1, CST7, ETV1, TPST1, ADCY8, GNAL, SVIP, MNT, ARPIN-AP3S2, PTPN18, FTSJ3, STT3B, L1CAM, PLBD2, ZC4H2, MEN1, GAA, MLLT6, RSAD1, ZNF792, ZNF426, PLEKHA5, PES1, MTSS2,
LSM14A, GTF3C4, DGLUCY, DOCK1, SRPX, FBXO41, NRP2, STXBP5, XXYLT1, ARMC8, SYNGR2, WDR43, GDAP1, SIN3B, TOP2B, UPF1, TGFB3, ZRANB1, BCL9L, PARP2, SH3KBP1, SREBF2, LRRC8B, ZMIZ1, DHX38,
STK26, GXYLT2, NFATC1, POLR3G, H6PD, UBQLN2, ZKSCAN2, B3GALNT2, PCSK6, ANKS1A, UGDH, BCL9, SINHCAF, LONP2, FHOD1, SNX27, GNG2, ARHGAP19, RINL, MED26, OTUD7B, AKAP12, TWNK, UBAP2, CHSY1,
MARK2, EGR1, MACROH2A2, JMY, TSHZ3, RORA, TMEM248, SLC41A1, DACT2, USP7, TLCD4, GLG1, MAP2K5, AGPAT5, KIZ, ARMC9, TFDP2, UTP18, BCOR, CHST2, EDEM1, CGREF1, CS, LBR, WDR41,
SNRPN, ZNG1A, CERS6, CLASRP, SORD, TENM2, TIMELESS, ATP2A2, KDM5B, CNOT11, ADCY7, FGFRL1, DDX54, AKT3, IL17D, TMEM33, CNTN6, SLC5A6, KREMEN2, PCBP2, TSEN2, OAF, DCBLD2, PDE8A, AGO1,
PWP2, UBE2O, ZNG1B, MGAT5, ZNF664, TSC22D2, BAZ2A, CASP2, GOLGA7B, EFTUD2, FBXO11, GPAT3, NAA50, NUDT3, PRPF31, EEF2, CHST10, GTF3C1, SCAP, PPARG, RUVBL2, LRPPRC, ACOX1, FAM120A, PKN1,
CNNM3, DOK7, RHBDF2, FANCD2, UBE3A, ARHGAP42, FAM13A, CFAP97, NR2F2, USP42, CBX3, HIRA, DCTD, MTMR1, ZBED4, PDCD2L, ERVMER34-1, AK4, LZTS3, HNRNPA1, WIZ, PNMA1, NT5DC2, BCAM, FAR2,
PHF8, ZNF22, ACLY, EXD2, KDM1A, ZBTB46, SAFB, CDK12, ZCCHC14, RBBP4, ZFPM1, SPRED1, DPYSL3, UBA2, SEMA7A, RNF157, NSD2, SLC9A7, HSP90AA1, VPS41, ELOVL2, MTIF2, TBX3, ARIH2, PCK1,
BCORL1, PTGFRN, PAK4, GSK3A, KHDRBS3, PSEN2, ARRDC4, TLE3, RNF24, HLA-DRA, RBM20, SLC9B2, DCP1A, SRRT, AHSA1, IARS1, SH2B3, ACTR3B, ADNP, SERPINA3, CA12, SUCO, MTURN, COL6A1, PCNX2,
ATXN7, COL1A2, DYRK1A, DDX43, RORB, GRIN2A, VPS4A, SLC2A3, PACRGL, SMARCA4, CBX8, CFL2, XPOT, TET3, KPNA4, WWP2, AFAP1, SYMPK, SUPT3H, GCN1, ERMP1, CALB2, GPC6, GJA3, SNAI1,
EXT1, URB1, GNL3, GRWD1, CDK14, PRKX, KRT10, ZNF296, DHX36, PTX3, ASPH, FBXO25, FAM168B, SERPINA1, PRPS2, RNPS1, UBTF, ACACA, NSMAF, CMTM4, PCDHB11, ZNF586, PYGL, PARD6B, TNRC18,
DNM1, PPAN-P2RY11, LIFR, MCM3, RIOX2, FXN, SFPQ, HILPDA, DBNDD1, EPN1, MAN1A2, TUBGCP4, PRR12, CBX1, MOGS, BLMH, CNOT1, DDN, TMEM200A, LONRF2, REPS2, CYTH4, NR5A2, USP54, NAE1,
ATP6V0A1, SIPA1L1, ZNF317, WBP2, SSPN, PNPLA3, LZTFL1, MIMS1, PCP2, SMARCC2, RAD23A, PSME4, RCC2, TAF6, NLN, TXNL4B, KDM3B, TRNP1, FBXO32, PTPRF, OSBPL1A, INTS13, PLPP6, FBXO34, PARL,
IARS2, WASF1, CASC3, ENO2, MB21D2, TASP1, PRPF8, FMNL2, PNMA6A, LOC102724560, LRRC8E, NUP205, PTK7, TMT1B, TMEM156, NOP53, TUBB6, WRNIP1, PHC1, NETO2, CDC25A, ATP2A3, COX11, SLC12A2, CAMSAP1,
RPL39L, BRD2, IPO4, CCZ1B, INAFM2, SUPT6H, PABPN1, PHF12, MLLT1, MPV17L, GPATCH8, DYNLL2, PIGS, TMEM231, ANAPC1, C2CD2, AHR, NOX3, PDK2, ADGRA3, PTPN23, ADAMTSL4, SPNS1, BEND6, SEMA3B,
NCOR2, SEMA4F, SERPINB9, LRIG3, U2AF2, NOM1, KDM5C, SELENON, TRAF3, SNRNP200, USP22, ALDH18A1, LRP8, KLHL4, CEP44, ABCF1, MYOM3, PIH1D1, RMP64, STARD7, ZNF557, YY1, RAP1GAP, MTMR10, INO80,
PDP2, TTC8, CCDC125, POLR2D, MAP9, HS6ST2, MTHFD2, SDC2, PIAS2, KIF5C, TNFSF4, EPS8, SF3A2, KCNG1, CHERP, COCH, DKC1, FNBP1, FOXRED2, LANCL1, NALF2, MB, PPP6R1, MXI1, DNAH14,
PRUNE2, ANK3, MARK3, ANPEP, PARP1, SRP68, PRMT6, EPOP, SYT12, HEG1, ADIPOR2, AP3D1, ACP6, PCDH10, USP3, ENTPD7, PTPN20, HPDL, TGFBI, ZNF462, GATAD2A, HSPD1, ARHGAP17, WDR33, CENPV,
ADGRL1, RHPN2, RUNX2, KRI1, CLCN2, TNIK, SEMA3A, GJA1, TRMT5, ZCCHC24, SLC44A1, UHRF1, AXL, SPECC1, CCNK, RUNX1, PRICKLE2, HIPK1, RPGR, MUSK, AKAP8L, RPUSD3, CTHRC1, CACUL1, USP32,
SOCS4, SF3B3, CYFIP1, RBM12, PITRM1, DHX33, EXOSC5, SLC7A1, MGRN1, PRMT3, PCYOX1L, WIPF2, AHCYL1, CDIP1, EIF5, CHD1L, CLCN4, WDR12, NKRF, NCAPD2, ASIC1, TTC5, LSM14B, LDLRAD3, TMEM184A,
ABHD6, GCNT1, STAT5B, LRRC61, FOSL2, TMT1A, CISH, EIF2AK4, PCGF1, TBL1X, PRPF39, MARCHF8, FHIP2A, ANKRD6, LRP5, PRG2, GALNT18, ACVR1B, M1AP, NT5C3B, INSM1, CRNKL1, CNNM4, RPL7L1, CAMKK1,
ARID1B, TANGO6, DARS2, IMPDH1, DHX34, TIMM44, ACP3, FAH, CAMSAP3, ETF1, EIF3J, IRX3, ARHGAP11A, CDC42BPB, DBX2, MTHFD1, ZNF503, RBM28, RFX2, CFAP91, ICOSLG, SOX12, SART1, SPOP, NAA30,
HOXB9, ANKEF1, CHST15, TMEM44, ZYX, PRKCD, PDE4A, ATXN2L, MIDEAS, TXNRD3, RGS16, GATA2, PRKCSH, YTHDF1, EHMT2, VIM, TGFBRAP1, TRIM59, HCFC1, KPNA6, PER1, TTLL12, ZNF146, CREBZF, C17orf58,
CRTAC1, RDH13, MCCC1, ELAVL1, LPAR3, VKORC1L1, METRNL, RBM47, LGALS12, TRNT1, TCF7L2, MSH2, GPD1L, PALS2, EIF4E3, GNAI1, PTPRM, UBE2D4, GRAMD1B, ZFP41, EGLN1, BRSK1, TUSC3, WDR35, RBMS3,
BMP7, FRRS1, LPCAT2, LARGE1, SEC14L1, ANKRD40, MED12, SUCNR1, HOXB7, TFPI, C17orf75, ENTR1, PDGFRA, TNFAIP2, PAIP2, HTR7, GRPEL2, SEMA3E, SYBU, ARL10, FKBP4, MYADM, COL14A1, KSR1, CREB3L2,
NFATC3, SPRED2, ADGRE2, STRN4, NALCN, NELFA, IGDCC4, ID2, REPS1, FOXK2, DDB1, CRISP3, FAM20C, ST3GAL5, INO80B, MYC, GALC, YLPM1, MMD, HMGCR, HOXB3, SLC1A5, WDCP, ANP32B, TMEM120B,
P4HA1, DENND2B, FUS, NCAPH, RAPH1, WDR75, PANX1, CEP89, DHX29, GNG4, FABP5, REXO4, ANTXR1, PAQR5, DSEL, RNF216, BUB1B, SET, PDE3B, TRABD2A, SLC27A2, KIAA0586, MLXIP, NAT10, BAZ1A,
HSP90AB1, TNFRSF1B, CNOT3, PSMF1, GSTO2, SLC28A3, TYW1, IGFBP3, DIMT1, APCDD1L, FBXL20, SRSF8, KHSRP, RBL2, FAM20B, ADORA1, NREP, FAM171A1, KMT2B, SLC1A3, NUDT21, ARHGEF18, ADD1, COQ8A, KIF15,
TBX15, GEMIN5, PNPT1, AMN1, DLL1, MTX3, SCAF4, LRRC4B, SEH1L, EEF1AKMT4, FTO, PTGS2, SMIM13, FBRSL1, RNASE12, SLC30A1, SMYD5, DHX57, TRIM65, NANP, LYSET, EMC1, KPNB1, PPP1CC, YEATS2,
NUDCD2, TBC1D4, EEF2K, SEMA4C, MTMR4, OXSR1, CILK1, RIN3, C6orf120, PPP3CA, EXOSC7, HOXB2, ANXA10, MCM6, TTC13, FAM81A, MYLK4, SOWAHC, CD109, NOB1, SIN3A, POLR1A, PTPN4, UBXN2B, BAZ1B,
MYH10, FBXO17, CNNM1, RNF8, SH3PXD2B, LIPG, PTGR3, IGFBP5, SCG2, KLHL23, DNAAF11, MAP4, DCAF5, COPS3, MPZL1, TSNARE1, RUMY2, DHX40, TANC2, KCTD3, ARL9, ADAM17

Down-regulated or lower (1607):
A4GALT, AADAT, ABCA13, ABCA5, ABCG1, ABCG2, ABHD2, ABHD4, ABI3, ABI3BP, ABLIM2, ABO, ABRACL, ABTB1, ABTB2, ACAD9, ACBD5, ACO2, ACOT8, ACSL3, ACTA2, ACTR1A, ADAMTS16, ADAMTS17, ADAMTS7
